Organism: Homo sapiens
Source: Enrichr library LINCS L1000 Chem Pert Consensus Sigs
Set type: genes differentially expressed after treatment with a drug or compound
Resource: https://maayanlab.cloud/sigcom-lincs/#/Download

Up-regulated or higher (245):
RGS5, LMO2, AKAP7, HOXB6, TRIM14, MSL1, PCDH8, PTGIS, PRR11, PLAC8, NAA40, CXCL11, ORC6, HSPA8, CDCA4, HOXC6, SNX10, RRM2, PPP1R1A, KCNJ16, ASF1B, PRSS21, POLE2, UNG, E2F8,
DCN, RET, ABCA8, UCP2, TUBGCP3, LAMB1, STUB1, CLC, DHFR, ITPRID2, F2R, PYROXD1, C9, NID1, CALD1, RBM34, FRZB, SPINK1, RUNX1, MX2, NPTX1, FANCI, C7, KPNB1, RAD51AP1,
ZNF468, MELK, NOX4, MUC1, PUDP, ZC3HAV1, IDH1, CDC7, IGF1, LOX, RPN2, PLA2G2A, ANXA10, PAFAH1B1, IFIT3, PDGFRA, RAD51, XAF1, HSPA5, ACP2, IFI16, PLK1, C2CD5, CMTM6, NVL,
LMNB1, HAMP, ZEB1, NUSAP1, NUP85, SV2B, ITGB1BP1, MBOAT7, PCLAF, IKZF1, SUCLG2, PRPF19, ELANE, DNA2, SNAP25, CILP, NR2F2, DMTF1, SLC29A2, CCDC86, NQO2, MFAP3L, PLIN2, MYH10, CCNE2,
RTN2, G0S2, ADM, TFDP1, GSTM3, GANAB, SPAG5, GOLGA8A, ITIH5, RGS4, HOXB2, ATAD2, RNASE2, CSAD, REEP1, ADCY1, EXT1, G3BP1, CDV3, HNRNPM, STMN2, AHNAK, HOXB5, SLC20A1, DPYD,
ORC1, BST2, SMC1A, PROM1, SPOCK1, EDEM3, HOXA10, MAFB, RETREG1, CFB, METTL9, KIF2A, NDFIP1, IFIT1, MCM2, TBC1D4, CXCL14, IFI44L, CDCA3, CFH, RNASE3, L1CAM, C4BPB, LIPG, KCND3,
MXRA5, HBB, HMGN5, GTPBP8, ARMCX3, ASRGL1, CAPN2, ZIC1, NEFH, IFI44, PRKAR2B, ZNF586, SYNJ1, AQP3, GOLT1B, EEF1A2, FEN1, MPO, ANGPT1, BEX1, GNAS, ARL6IP1, SOAT1, DNAJA3, HAUS3,
ZNF43, UBE2C, LYZ, VCAN, RAD9A, ACAT2, VAMP1, CPVL, ENPEP, CLEC2B, NCAPD3, GRB14, FGL2, C3, CCR2, ITSN1, ATP1A2, ZBTB20, ADH1B, MORF4L1, KIF23, SELL, SLBP, BRCA1, ST3GAL6,
HOXB7, TMPO, VNN1, PDIA3, CA2, KCTD12, PHACTR2, NREP, CTBP1, CD36, TCN1, RARRES2, ASPN, CPE, SCGB2A1, NELL2, SUB1, TLR4, GBP1, CBX3, AIM2, HSPA1A, PLAAT4, GOLM1, MECOM,
LAP3, NRGN, LUM, DONSON, CDC25A, DNAJA1, ATP6V1A, MCM6, DMD, ABHD3, AGT, EIF4G1, BRIP1, ZWINT, FAM13B, ZNF83, DNMT3B, SERPING1, DSN1, HOXC10

Down-regulated or lower (246):
ABCC1, ABCG1, ABHD6, ACKR1, ACP5, ADCK2, ADIRF, AGR2, AK1, AKR1B10, AKR1C1, AKR1C2, AKR1C3, AKR7A2, ALDH1A1, ALDH2, ALOX15B, ANKRD28, AREG, ASNS, ATF3, AUTS2, AVPI1, BCL2A1, BCL3,
BIK, CADM1, CAPG, CAPNS1, CAV1, CCL18, CCL4, CCN1, CCNA1, CCNB1IP1, CD151, CD9, CDH1, CDH3, CDKN1A, CEACAM6, CEMIP, CETN2, CHAC1, CHMP6, CIAO2B, CLDN4, CLIC3, CNN1, COL1A2,
COL6A3, COLEC12, COMP, CPA3, CRCT1, CREM, CSGALNACT1, CSRP1, CSRP2, CSTA, CSTB, CTSL, CTSZ, CX3CL1, CYP4B1, DDIT4, DDX3Y, DHRS2, DKK1, DPM3, DRC9, DSP, DUSP5, E2F2, EAPP,
EFNB2, EGR3, EIF1AY, EMP1, EPHA2, EPHX1, EREG, ERGIC3, ETHE1, FBN2, FCGRT, FGF2, FGFBP1, FIS1, FOSB, FOSL2, FUCA1, FXYD3, G6PD, GALNT1, GAS6, GLS, GM2A, GPM6B, GPNMB,
GPR183, GPX2, GSTA4, GSTP1, HBEGF, HLA-DQA1, HPGD, HTRA1, IFITM1, IFITM2, IFT57, IGFBP6, INPP4B, ITPKC, JARID2, JUNB, KCNJ2, KDM5D, KLK11, KRT13, KRT15, KRT19, KRT5, KRT6A, KRT6B,
LBH, LIF, LMNA, LPXN, LRBA, LTA4H, LY6D, MAFF, MALL, MAMLD1, MCF2L, MET, METRN, MKNK1, MLF1, MLPH, MMP1, MMP12, MMP19, MOXD1, MYLK, MYO6, NBL1, NEDD9, NLRP2,
NPC1, NPC2, NR4A1, NR4A2, NR4A3, NSDHL, NT5E, NTRK2, NUPR1, OGFOD3, OLFML2B, P3H2, PDK4, PELI1, PENK, PER1, PER2, PFN1, PGC, PGD, PHLDA1, PHLDA2, PLAUR, PLS3, PMEPA1,
PNKP, POLD4, POLR2F, POLR2I, PRKCI, PSMD10, PTN, PTPRE, PTPRK, RABAC1, RELB, RGCC, RIPK4, RNASE1, ROBO1, RPS4Y1, RRAS, RUBCNL, S100A14, S100A2, S100A7, SCEL, SCGB1A1, SELENBP1, SEMA4C,
SERPINB2, SFN, SFTPA2, SFTPD, SIK1, SIRT3, SLC25A14, SLC2A1, SLC39A4, SLC67A1, SLC7A11, SLC7A5, SPIB, SPINK5, SPINT2, SPP1, SPRR1A, SPRR1B, SPRR2B, SPRR3, SPTSSA, SQSTM1, ST3GAL5, STAP2, STC1,
STC2, STK26, STN1, TGFA, TGFBI, TM4SF1, TMPRSS11E, TP63, TPSAB1, TPSB2, TRIM16, TSPAN4, TSPAN5, TST, TYRP1, UCHL1, UPP1, VAMP8, VAV3, VEGFC, WIF1

Gene list: Glycopyrrolate
